Organism: Homo sapiens
Source: Harmonizome dataset NIBR DRUG-seq U2OS MoA Box Gene Expression Profiles
Set type: drug perturbation
Association: gene-drug perturbation associations by differential expression of gene following drug perturbation
Measurement: gene expression by RNA-seq

Increased expression (104):
- LGALS1 (galectin 1)
- UBC (ubiquitin C)
- S100A6 (S100 calcium binding protein A6)
- TIMP1 (TIMP metallopeptidase inhibitor 1)
- UXT (ubiquitously expressed prefoldin like chaperone)
- NME1-NME2 (NME1-NME2 readthrough)
- RPL35 (ribosomal protein L35)
- RPL8 (ribosomal protein L8)
- NDUFB7 (NADH:ubiquinone oxidoreductase subunit B7)
- PSMB6 (proteasome 20S subunit beta 6)
- RPS3 (ribosomal protein S3)
- RPL28 (ribosomal protein L28)
- GSTP1 (glutathione S-transferase pi 1)
- S100A2 (S100 calcium binding protein A2)
- MRPL13 (mitochondrial ribosomal protein L13)
- BLVRB (biliverdin reductase B)
- GADD45GIP1 (GADD45G interacting protein 1)
- RPL18A (ribosomal protein L18a)
- NDUFB11 (NADH:ubiquinone oxidoreductase subunit B11)
- PSMB3 (proteasome 20S subunit beta 3)
- TMEM258 (transmembrane protein 258)
- RPL18 (ribosomal protein L18)
- EIF3K (eukaryotic translation initiation factor 3 subunit K)
- MRPL41 (mitochondrial ribosomal protein L41)
- MZT2B (mitotic spindle organizing protein 2B)
- TIMM10 (translocase of inner mitochondrial membrane 10)
- NDUFA11 (NADH:ubiquinone oxidoreductase subunit A11)
- RPS19 (ribosomal protein S19)
- NNMT (nicotinamide N-methyltransferase)
- RPS5 (ribosomal protein S5)
- OAZ1 (ornithine decarboxylase antizyme 1)
- NDUFS7 (NADH:ubiquinone oxidoreductase core subunit S7)
- RPS2 (ribosomal protein S2)
- NENF (neudesin neurotrophic factor)
- NDUFB8 (NADH:ubiquinone oxidoreductase subunit B8)
- PFN1 (profilin 1)
- RPS14 (ribosomal protein S14)
- RPL30 (ribosomal protein L30)
- PPP1R14B (protein phosphatase 1 regulatory inhibitor subunit 14B)
- METTL26 (methyltransferase like 26)
- RPL15 (ribosomal protein L15)
- COX6B1 (cytochrome c oxidase subunit 6B1)
- UBB (ubiquitin B)
- PSMA7 (proteasome 20S subunit alpha 7)
- DDTL (D-dopachrome tautomerase like)
- TMEM205 (transmembrane protein 205)
- JTB (jumping translocation breakpoint)
- C12orf57 (chromosome 12 open reading frame 57)
- JPT1 (Jupiter microtubule associated homolog 1)
- RPL10A (ribosomal protein L10a)
- EEF1D (eukaryotic translation elongation factor 1 delta)
- CUTA (cutA divalent cation tolerance homolog)
- PITX1 (paired like homeodomain 1)
- PHPT1 (phosphohistidine phosphatase 1)
- PAFAH1B3 (platelet activating factor acetylhydrolase 1b catalytic subunit 3)
- RNF181 (ring finger protein 181)
- C19orf33 (chromosome 19 open reading frame 33)
- ZNRD2 (zinc ribbon domain containing 2)
- FAU (FAU ubiquitin like and ribosomal protein S30 fusion)
- GUK1 (guanylate kinase 1)
- NDUFA13 (NADH:ubiquinone oxidoreductase subunit A13)
- S100A9 (S100 calcium binding protein A9)
- MRPL52 (mitochondrial ribosomal protein L52)
- MRPL21 (mitochondrial ribosomal protein L21)
- POLR2I (RNA polymerase II subunit I)
- COX5B (cytochrome c oxidase subunit 5B)
- RPS10 (ribosomal protein S10)
- ECI1 (enoyl-CoA delta isomerase 1)
- COX8A (cytochrome c oxidase subunit 8A)
- ATP5F1D (ATP synthase F1 subunit delta)
- RPL36 (ribosomal protein L36)
- RPS26 (ribosomal protein S26)
- PSMC3 (proteasome 26S subunit, ATPase 3)
- KRT18 (keratin 18)
- GPX1 (glutathione peroxidase 1)
- SSNA1 (SS nuclear autoantigen 1)
- RPL13A (ribosomal protein L13a)
- NDUFS8 (NADH:ubiquinone oxidoreductase core subunit S8)
- SIVA1 (SIVA1 apoptosis inducing factor)
- PPDPF (pancreatic progenitor cell differentiation and proliferation factor)
- NDUFB9 (NADH:ubiquinone oxidoreductase subunit B9)
- IFITM3 (interferon induced transmembrane protein 3)
- FTL (ferritin light chain)
- CENPX (centromere protein X)
- KRT17 (keratin 17)
- MZT2A (mitotic spindle organizing protein 2A)
- PTRHD1 (peptidyl-tRNA hydrolase domain containing 1)
- RUVBL2 (RuvB like AAA ATPase 2)
- LSM7 (LSM7 homolog, U6 small nuclear RNA and mRNA degradation associated)
- RPSA (ribosomal protein SA)
- RPS9 (ribosomal protein S9)
- VEGFB (vascular endothelial growth factor B)
- FBXW5 (F-box and WD repeat domain containing 5)
- TRAPPC1 (trafficking protein particle complex subunit 1)
- GPX4 (glutathione peroxidase 4)
- COX4I1 (cytochrome c oxidase subunit 4I1)
- YIF1A (Yip1 interacting factor homolog A, membrane trafficking protein)
- RBP1 (retinol binding protein 1)
- BLOC1S1 (biogenesis of lysosomal organelles complex 1 subunit 1)
- ELOB (elongin B)
- MCRIP1 (MAPK regulated corepressor interacting protein 1)
- RPS16 (ribosomal protein S16)
- ITM2C (integral membrane protein 2C)
- RPP21 (ribonuclease P subunit p21)

Decreased expression (15):
- CKAP2 (cytoskeleton associated protein 2)
- THG1L (tRNA-histidine guanylyltransferase 1 like)
- SRSF2 (serine and arginine rich splicing factor 2)
- SRSF6 (serine and arginine rich splicing factor 6)
- SLC25A13 (solute carrier family 25 member 13)
- PRCP (prolylcarboxypeptidase)
- PPA1 (inorganic pyrophosphatase 1)
- MSANTD4 (Myb/SANT DNA binding domain containing 4 with coiled-coils)
- DHX29 (DExH-box helicase 29)
- SQLE (squalene epoxidase)
- PPP3CA (protein phosphatase 3 catalytic subunit alpha)
- KLF10 (KLF transcription factor 10)
- UBE3A (ubiquitin protein ligase E3A)
- IL7R (interleukin 7 receptor)
- GTF2H1 (general transcription factor IIH subunit 1)

Set: BD-60-DR81_0.01uM
Dose=0.01uM, KDM5A inhibitor targeting KDM5A (Novartis)
